Organism: Homo sapiens
Source: Harmonizome dataset CMAP Signatures of Differentially Expressed Genes for Small Molecules
Set type: small molecule perturbation
Association: gene-small molecule associations by differential expression of gene following small molecule perturbation
Measurement: gene expression by microarray

Increased expression (98):
AGPAT4, AKAP5, APC, ASTN2, ATP11A, ATXN7L1, AURKC, BCL2, BLTP3B, BMP1, BRF1, BTBD7, C22orf46P, CAPZB, CAVIN1, CD40, CMKLR2, COL8A1, COQ7, CRMP1, CSF1, CYP1A1, DBNDD1, DCTN1, DCX,
DHODH, DNAJC28, EGR1, ELK4, EXOC6B, FBXO11, FGFR1, GLP1R, GTF2H2B, HEG1, HNF1B, HOMER3, HSPA12A, IFITM1, IL6, INO80D, INPP4A, JPT2, KDM8, KIAA0485, KLHL22, KRT34, LAT2, LINC00260, LOXL2,
LPCAT4, LRRC8E, MAPK8IP3, MAPKAPK2, MCTP2, MINDY2, MMP14, MPZL1, MYO1F, N4BP2L2, N4BP2L2-IT2, ONECUT2, PATZ1, PDGFA, PLK4, PPIL2, PRELP, PRKCE, PTPRB, PVR, PVT1, RABGAP1, RAD52, RCN3, RPL10,
RUNX1, S100A11, SAP30, SLC16A3, SNAPC2, SYDE1, TAF5L, TAPBP, TBKBP1, TMEM231, TPM2, TUBA4B, TYRO3, URB1, VPS37A, WSB1, YIPF4, ZBED4, ZBTB18, ZFP36L1, ZFP64, ZNF492, ZZEF1

Decreased expression (98):
NPR3 C6orf47 PARP6 FRMD8 PARM1 IL22 BCAS3 QSER1 DLK2 THBS3 SLC9A2 PLXNB3 ZNF446 STEAP4 MAST3 HERC3 BCL9 C1orf21 ARHGEF1 SLC3A1 USB1 SAYSD1 BDH1 MRM1 SIRT6
TLR2 CAPN15 SCUBE3 NME5 KRT86 SLC25A23 APOLD1 MED31 CBLIF DRC4 APH1B FBXL7 POLH TTLL1 SH2D4A KLHL28 SNPH RPL13P5 HNRNPA3P1 IFNA2 TSPAN1 SEMA4D ADGRB2 NIPAL2 PTK6
SLC4A8 CNNM1 TAGLN3 TRAPPC14 EYA3 ARHGAP24 PRKG2 PRSS22 NOCT ATP1A3 KIF13B GPRIN2 P2RY1 GARRE1 VWA1 OVGP1 LY6G6C TPRA1 THRB BFSP1 MBNL3 MUC3B YPEL1 IL7R WDR25
BACH2 PCYT2 SLC17A2 TM6SF1 EPHA4 SLC5A2 CIDEC ICOS MUC3A DZANK1 CHPF ACSF2 ANP32A-IT1 CHRNB1 MYH15 LRRC61 FAM186A POLL CCDC198 H3C7 KLHL36 DNAJA4 ZNF225

Gene set: sulindac-5103
